Gene list: A549_Lomustine_100nM_24h
Species: Homo sapiens
Database: Harmonizome dataset Sci-Plex Drug Perturbation Signatures
Description: Lomustine 100nM perturbation in A549 cell line at 24h timepoint (Sci-Plex)
Set type: drug perturbation
Association: gene-drug perturbation associations by differential expression of gene following drug perturbation
Measurement: gene expression by RNA-seq

Increased expression (500):
KRT8, ALDH3A1, KRT18, AKR1C2, PDE4B, ASPH, ACTN4, GAPDH, SLC12A2, PPP3CA, MYO1E, TBC1D8, PDE10A, UBL4A, MPG, CYP24A1, MKI67, ALDH1A1, PDE4D, SMYD3, RBFOX3, ENO1, NRCAM, EHBP1, PKM,
BRI3BP, CEACAM6, EGLN1, AKR1C3, KANK1, SEPTIN9, GRB2, NFIB, GNPDA1, THADA, PLEKHA7, TXN2, CAVIN1, USP15, BRCA1, MTCL1, PLD5, GPC6, NFIA, PFN1, PLEC, GNB1, GPBP1, PCSK5, RPLP1,
NRP1, ANXA4, SSH2, PIAS1, PHC3, AHCYL2, S100A10, TKT, MBNL1, TNRC18, TFDP2, MAP7, RGS20, ARHGEF12, RPAP2, RBMS1, SMG1, UQCRC1, FLOT2, RNASE12, MKNK2, EZH2, STT3A, USP47, SLC23A1,
MYO5C, PRR11, MGST1, GABRB3, SLCO3A1, LIMCH1, RPL35, AGAP1, MRTFA, EIF5B, VRK2, CLASRP, PCDH9, TUBA1B, EXOC6B, NUP107, ASXL2, FNDC3B, ANKFY1, TASOR2, CEP350, WDHD1, LSM14A, EXOC4, UBE2G1,
GSTP1, HNRNPA2B1, TOP6BL, PHLPP1, POTEF, CLDN2, TPM3, ZKSCAN1, EXOC6, SLC7A6, METTL16, PAWR, TOP2A, BLTP2, MFHAS1, KAT6A, STRBP, CD151, CCND3, PNN, MAP4K4, KPNB1, SMARCC1, AP1S3, CNOT10,
MCM8, ACSL3, DIAPH1, NUP153, PRELID2, KCNQ5, IER5L, PTPRA, IGF1R, PTGS2, ZNRF3, NPLOC4, CBL, HNRNPAB, RPL23A, TNPO3, PLCE1, PSME3IP1, OTUD5, SLC25A1, YWHAB, RPL37, RHOBTB1, BRIP1, UBR3,
PAICS, SKIC3, LYPLA1, CAPNS1, TK1, GGA2, STK35, PACSIN2, EIF3B, WDPCP, VDAC1, FBN2, H4C3, MYL6, HEATR5B, SMU1, RABEPK, SWAP70, CENPP, HSF1, OSBPL9, USP3, CDK17, UHRF2, CERT1,
MAPKAP1, PHACTR4, LAPTM4B, ST3GAL5, ELAVL1, NUDC, SKAP2, TPD52L1, CLSTN3, ARHGAP18, MTG2, SH3GLB2, MAML2, MVP, NAA25, CEP290, ARID4B, DDHD2, ERI3, RNF217, TAGLN2, TIMM17A, CCND1, KLF12, TBL1XR1,
PDIA6, ABHD12, MUC5AC, ZNF704, FTSJ3, BCL11B, SOCS6, BCKDHB, ECHDC1, TUBB, KIF13A, MCMBP, GJD3, TCERG1, MTREX, CEMIP2, PBX1, PTPRM, CLMB, USP24, PHF14, HDLBP, RPS20, EPC1, LCLAT1,
MAST2, PUM3, BMPR1A, RRBP1, TOX3, RORA, ABL2, RCC1, TPR, FBXO16, ARPC1B, NUSAP1, ZMYND8, CCT7, SENP1, CADM1, FDPS, FRAS1, TMEM260, SIPA1L1, RUFY1, AGR2, DENND1A, HNRNPU, EPAS1,
PDE3B, KLHDC10, SNX4, ZNF609, EP400, ANGEL2, IKBKB, RNF220, CBFB, SEMA4G, GXYLT1, KDM2A, RPL37A, PPP2R5E, ERCC4, TYW1, STIM1, EIF3I, PRKRA, CAMKK2, WBP11, KDM4C, NARS1, NEDD4L, NCAPG,
SLC25A26, HOXB3, FXYD5, EVA1C, TRIM14, GPR39, GSTCD, ST7L, ZCCHC8, FLII, WBP4, RPRD1A, SLC39A6, LMAN2, SGCE, CLASP2, VARS1, APPL2, PLCD3, POC1B, ZNF592, AP2A2, PPME1, FANCI, SEZ6L2,
FGD4, NRP2, GOLPH3, ANKRD30A, BUB1, SRGAP2, PRKAR1B, ANXA13, TXNRD1, RPRD2, CYBA, SLC25A16, RBM17, PIP5K1A, TMPO, ARMC8, RALGAPB, COX10, SOS2, CCDC9, PTBP2, NACC2, PHF20, SACS, PITPNB,
MBOAT1, ST6GAL2, BRWD3, CCDC138, AP5M1, IGSF11, LMNA, WDR35, HSPA8, CWC27, ANKRD28, NEDD9, EFNA5, TMEM245, SLC4A4, MLXIP, SENP5, ZNF678, PRRC2C, ULK4, COLGALT1, PELP1, DENND5B, TUFM, METAP1D,
AOPEP, DGKH, ROCK1, DNAJC7, OSBPL8, LIMD1, RPN1, ERC1, MSH3, COL5A2, FANCM, AGFG1, GRB14, ARRDC3, ADCY6, UIMC1, WWC2, PFKFB3, SLC48A1, ST6GALNAC3, TBX3, KIAA1328, HCFC1, LBR, ATAD2,
HECTD1, COL27A1, DHX33, NCAPD2, EIF3D, RELL1, TRIP11, SGCD, MARK3, FBXL17, MARK2, PMEPA1, VPS72, DYNLL1, MRPS18B, SETD5, GALNT5, RBL1, MDN1, RIPK2, PRPF38B, HERC4, USP33, GMCL1, CNOT4,
UBAP2, DHX15, ALDH3A2, RALGAPA1, GRIN2B, HEATR6, KBTBD2, SKA2, LIMS1, RPL26, MRPL20, SYTL2, JAK1, DCLK2, NHS, GRB10, KLHL23, STX1A, XPO4, ADGRL2, COA1, WARS2, DDX11, PARD6B, HLCS,
WWP1, STIP1, CDK13, DNAJC5, SMARCC2, RMND1, DCAF1, MIPOL1, POLR2A, VEGFC, GTF2I, NAA10, PSMB7, CWC22, POLD3, TMEM131, KPNA2, SNAPC1, PRRC2B, ADAM15, DPY30, INCENP, SFTPA2, AGPS, PRPF4,
ECPAS, NUDT19, CYP4F3, ROBO1, CHPT1, PHB1, LRRC41, BRD2, LDAH, DELE1, LGMN, AKT1, APRT, UBE2N, ARPC2, BRK1, FLNA, CYREN, WASHC4, U2SURP, PCNX1, LRP10, MACROH2A1, RNF41, MTPN,
EIF2S3, CEP85, RASAL2, CCDC12, PPP1CA, ADNP, HMOX2, MAPKBP1, SPPL2B, LRRFIP2, MAPK1IP1L, CCDC171, SNF8, FMNL2, XPO7, PAK4, DMWD, FAM168B, DAG1, TOPORS, RNFT2, RC3H1, ARID1A, CENPF, AGPAT5

Decreased expression (500):
CA12, SQSTM1, PTGR1, ASAP1, THSD7A, RHPN2, NFAT5, PATJ, WWOX, GPRC5A, TRIO, AKT3, RBM39, CSGALNACT1, TPM4, ARL15, MCU, ZBTB20, ABTB3, RPS6, PDLIM5, FTH1, TTC28, LTBP1, SLC22A3,
MDM2, GOLGA4, SYT1, AUTS2, KANSL1, NFE2L2, DST, NUMB, BCAS3, BIRC6, ARHGAP26, SMAD2, CLTC, THSD4, APP, PDE8A, NRG1, LGR4, AK1, YWHAZ, P4HB, PABPC1, AKR1C1, TACC2, PRKCA,
IGFBP4, VASP, SLC38A2, CACNA1D, LPGAT1, RBM47, MYADM, ANXA2, ITGB1, JUP, PDE3A, HOMER2, PCDHB16, PAQR5, ATP2A2, USP34, TRA2A, BICC1, EML4, KIAA0319L, ASPM, MEGF9, CCAR1, RPS16, FCGBP,
MPRIP, STAT5B, THOC2, EZR, RTN3, SERINC5, TCF12, BMPR1B, HM13, DNM1, DHDDS, FOXP1, MUC5B, FAM177A1, RPL13A, ASH1L, TLK1, ARHGAP35, USP9X, PRDX1, SERPINE1, MYO1D, ANKRD27, RPL28, GPATCH8,
CFH, PTPRJ, ATE1, ANK3, CNTN1, RPS5, PAN3, RAP1B, PHACTR2, ANKRD17, MGLL, HIBADH, NHSL1, STK39, BBX, STX8, CACNA2D1, SLC25A21, TNPO1, RPS11, GALM, TGFBR2, ITGB4, BLTP3B, USP32,
MGAT5, TSC22D1, NTN4, MAN1A2, TM4SF20, SLC7A5, SPIRE1, UGDH, ZMYM2, EEF1D, LARP4B, ZFAND3, KIFC3, SYNE2, RPL8, TAOK1, LRMDA, CLU, GLG1, SYNRG, RABGAP1L, ABCC3, IP6K2, WWTR1, MLPH,
MYO19, KYNU, ATP8B1, ANKIB1, PARP4, PARD3B, GPX2, LAMB1, MCFD2, EEIG1, NT5C2, MUSK, MZF1, LITAF, MAP1B, REPS1, ZCCHC7, DENND5A, CLIP2, TFPI, DNAH14, TRIP12, ROCK2, FAM222B, AVPI1,
MMS19, SREBF2, IGFBP3, DSTN, AKR1B10, KRT7, MYCBP2, SH3D19, CPEB4, COL4A4, SINHCAF, NPAS2, CDC42BPB, PLD3, CMSS1, RPS7, EGFR, SP3, OLA1, ZNF518A, HSDL2, RABGAP1, RPS6KA3, STAG2, COMMD10,
RARRES1, KDELR1, NEDD4, POLR1A, CHMP4B, GRAMD1A, DIS3L2, PTPN14, ACTG1, VWA8, PPP4R3A, PRPF40B, KIF4A, FANCC, LMTK2, DYNC1H1, EIF3E, PALLD, SPAG9, PGM2L1, CLIP1, SPECC1, AARS1, ERRFI1, ARHGAP5,
EIF4G3, PRC1, RPSA, S100A6, LDLRAD4, FOXN3, EPB41L1, TSPAN14, HIP1, DICER1, CNNM1, GLYR1, NAP1L1, RIC8B, FLVCR1, SLMAP, CAPN2, LATS2, CD46, LRP6, RNF216, ANKH, ACSL4, LATS1, SPIDR,
ELF2, SENP6, FADS2, NUCB1, NR5A2, SLC25A2, CYRIB, FHIT, SFPQ, MLEC, CRIM1, RPL29, RABEP1, SRP54, PNPT1, MYO9A, RUSC2, CUL3, TASOR, CRK, LHFPL2, ALDH3B1, LRIF1, ACOD1, NBEAL1,
DHRS3, GULP1, VPS54, CCNY, HP1BP3, TMOD3, FA2H, DNMT3A, TMEM123, TCF7L2, HEXA, TANC2, NOSTRIN, PHLDB2, LUC7L, TPM1, HPCAL1, CRLF3, LINGO2, PPP2R5C, PPP1R9A, MBTD1, MAGI2, MON2, ARMH3,
CLCN3, CYB5B, ITFG1, BOD1L1, EGR1, NINL, GPRIN3, HECTD4, CKS2, GDE1, GTF2IRD1, FAM107B, NR2C1, CPT1A, SKIL, ZSWIM6, PAFAH1B2, RSU1, CENPB, MLLT3, RARS1, ELMO1, MTA3, SPSB1, DIP2B,
RAP1GAP2, TESC, ATP1B3, KLHL5, NLGN4Y, OPHN1, PDIA5, GTPBP4, GCLM, HIPK2, ARHGEF28, SLC45A4, C5, GBE1, ARID2, SRBD1, EAPP, HSP90B1, VCAN, UGGT2, IDE, VPS13C, UBE2E1, RAPGEF1, DEGS1,
MPP3, MIB1, SH2D4A, CST3, CYP2S1, TRUB2, TXNDC12, CUL1, AIMP2, RIOK3, C2CD5, ATXN2, SERINC1, CCT3, OSGIN2, SLC26A2, TPST1, RNF145, ZMPSTE24, CTCF, MTHFD1L, RPL32, CAMK1D, MICAL2, NUP43,
VPS53, CCDC146, RPN2, NBAS, KIF5B, KMT5B, RNF111, DNM1L, SEC61A1, BCAT2, PCYOX1, BTAF1, ACTR2, GNA13, PTP4A1, SMC6, RASSF8, RTTN, NPM1, ABHD3, NOCT, GPAT3, RAD21, CLIP4, SUPT6H,
SMIM44, ITPR2, GFPT1, PHB2, NR4A1, SEC63, PCED1B, ACTN1, ETF1, HSD17B11, XPNPEP3, RTN4, IREB2, TNRC6A, CPLX2, ALMS1, YY1AP1, STXBP4, OTUD7B, ZFAND6, PICALM, SLTM, ASCC3, TBC1D12, TUBGCP5,
PRPF8, MICAL3, RANBP2, NR3C1, MYO18A, WDR73, MED15, CAPZA2, EXO1, PRPF40A, ST3GAL1, UTP6, TRIM44, ZNF644, BASP1, PARK7, MAML3, ATP11B, LPAR1, AAGAB, STK38L, NCOR1, UACA, TNFAIP8, NR1D2,
ATP1A4, LDLRAD3, CDS2, IGF2BP3, SCN9A, ACTR10, USP37, UBAC2, IQCJ-SCHIP1, NSMAF, KLF3, P3H4, NR6A1, NUP58, SCN8A, PPM1H, ARID1B, NSRP1, SPATS2L, CBX5, PI4KA, BMERB1, ZSCAN5A, RALGAPA2, IRS2,
PRKD2, CSNK2A2, MMD, RPS8, KLHL24, PREPL, BAIAP2L1, BAZ2A, TMEM192, WDR33, USP22, GRIN2D, SLC49A4, TSPAN4, REV3L, BCL9L, GCC2, MEF2A, HSPA5, DCAF12, ZNF532, TAF4, RPL15, ITGA2, FAM234A
